Gene list: BRD-K52850071_JAK3 Inhibitor II_VCAP_6.0_h_10.0_um
Species: Homo sapiens
Database: Harmonizome dataset LINCS L1000 CMAP Signatures of Differentially Expressed Genes for Small Molecules
Set type: small molecule perturbation
Association: gene-small molecule associations by differential expression of gene following small molecule perturbation
Measurement: gene expression by L1000 assay

Increased expression (20):
- PLCB1 (phospholipase C beta 1)
- NNMT (nicotinamide N-methyltransferase)
- SH3GL3 (SH3 domain containing GRB2 like 3, endophilin A3)
- VLDLR (very low density lipoprotein receptor)
- RBPMS (RNA binding protein, mRNA processing factor)
- ATP1B1 (ATPase Na+/K+ transporting subunit beta 1)
- ALDH1A1 (aldehyde dehydrogenase 1 family member A1)
- RNH1 (ribonuclease/angiogenin inhibitor 1)
- CEMIP (cell migration inducing hyaluronidase 1)
- GABARAPL1 (GABA type A receptor associated protein like 1)
- CTSB (cathepsin B)
- TPD52L1 (TPD52 like 1)
- NEB (nebulin)
- H1-2 (H1.2 linker histone, cluster member)
- LGALS8 (galectin 8)
- HOXB2 (homeobox B2)
- TNFSF10 (TNF superfamily member 10)
- GLRX (glutaredoxin)
- NR1H2 (nuclear receptor subfamily 1 group H member 2)
- 1060P11.3

Decreased expression (16):
- CBR3 (carbonyl reductase 3)
- CDKN1B (cyclin dependent kinase inhibitor 1B)
- CYTL1 (cytokine like 1)
- EIF5A (eukaryotic translation initiation factor 5A)
- G0S2 (G0/G1 switch 2)
- HNRNPAB (heterogeneous nuclear ribonucleoprotein A/B)
- IDI1 (isopentenyl-diphosphate delta isomerase 1)
- NFIB (nuclear factor I B)
- PCDH9 (protocadherin 9)
- PPIF (peptidylprolyl isomerase F)
- PRR7 (proline rich 7, synaptic)
- SCUBE2 (signal peptide, CUB domain and EGF like domain containing 2)
- SLC20A1 (solute carrier family 20 member 1)
- SRPX (sushi repeat containing protein X-linked)
- TMEM97 (transmembrane protein 97)
- TP53 (tumor protein p53)
